# BRD-K86269644_-666_A375_6.0_h_10.0_um

Organism: Homo sapiens
Source: Harmonizome dataset LINCS L1000 CMAP Signatures of Differentially Expressed Genes for Small Molecules
Set type: small molecule perturbation
Association: gene-small molecule associations by differential expression of gene following small molecule perturbation
Measurement: gene expression by L1000 assay

Increased expression (19):
- ALDOB (aldolase, fructose-bisphosphate B)
- ALOX5AP (arachidonate 5-lipoxygenase activating protein)
- C14orf132 (chromosome 14 open reading frame 132)
- CD24 (CD24 molecule)
- CFD (complement factor D)
- CHIC2 (cysteine rich hydrophobic domain 2)
- KRT18 (keratin 18)
- KRT19 (keratin 19)
- LAPTM5 (lysosomal protein transmembrane 5)
- LGALS4 (galectin 4)
- MAOB (monoamine oxidase B)
- MSX1 (msh homeobox 1)
- RAB11FIP1 (RAB11 family interacting protein 1)
- REG1A (regenerating family member 1 alpha)
- REG3A (regenerating family member 3 alpha)
- SERPINA3 (serpin family A member 3)
- SOX4 (SRY-box transcription factor 4)
- SRGN (serglycin)
- UCP2 (uncoupling protein 2)

Decreased expression (6):
QKI AKAP8 ADI1 ELP1 ATF5 1060P11.3
